Gene list: CRCGN017_MCF10A.WT.HP_24H:G20
Species: Homo sapiens
Database: Harmonizome dataset Carcinogenome Chemical Perturbation Carcinogenicity Signatures
Description: methylene chloride 32.93 um perturbation at 24 h in MCF10A.WT.HP (Carcinogenome)
Set type: small molecule perturbation
Association: gene-small molecule perturbation associations by differential expression of gene following small molecule perturbation
Measurement: gene expression by L1000 assay

Increased expression (18):
KLHL21 EPHB2 HLA-DMA SSBP2 UBQLN2 ABHD6 HBB NFATC3 TSR2 CD40LG RALA IL2RG SPIN2B SH3BP1 CTNNAL1 MATN4 IL22RA1 RTL10

Decreased expression (13):
S100A8, DNAJA3, PCCB, CRK, GDF15, TLE1, PPP2R3C, MAPKAPK3, DDOST, SUPV3L1, ACAA1, DDX43, ZNF215
